Organism: Homo sapiens
Source: Harmonizome dataset CM4AI KOLF21J CRISPRi Gene Perturbation Atlas
Set type: gene perturbation
Association: gene-gene perturbation associations by differential expression of gene A following perturbation of gene B
Measurement: gene expression by RNA-seq

Increased expression (209):
TPTE, PTTG2, LOC390937, DNAI2, ISM2, HBA2, ACR, GPR75, HRH1, FOLR1, LIPF, OR5H6, AWAT1, DNASE2B, CXCL16, OR2AT4, UROC1, NR1I3, MAGEB1, FOXD1, ACTL10, SLC6A4, ZSCAN5B, MS4A4A, GFAP,
SULT1A4, ASB10, TAL2, ADAMTSL2, TTLL8, TMEM89, RIMBP3C, AVP, FAM90A1, MBD3L3, CTRL, TNNI2, SSTR1, UNC13C, CRISP2, OR10A6, GSTM5, CCL5, MUC5B, PRDM12, ACKR5, ROPN1L, PROP1, ZG16, SPEM1,
RHCG, AMY1A, PDC, PDF, PLCZ1, ZAR1, PLPP4, SPMAP2L, CIROZ, REELD1, CFAP97D2, LY6L, ARMH2, DYNLT4, CPLANE2, CIROP, RSPH4A, LMNTD2, TMPRSS4, SHC4, TAS1R3, CLDN22, CCR8, ZNF257, SCN7A,
KLRF2, TBX3, LYLDT1, LRRC71, COX8C, ASB4, MIOX, CFC1, VSIG8, GATA3, GATA4, CLEC6A, HSH2D, TUBA4B, SLAMF6, ABCA4, EDN1, FCN1, NPBWR1, GPR50, HSPB7, HSPB2, PDCD1, ODF1, PCDHGA7,
OR13A1, NTSR2, LMOD3, FZD1, VWA3B, NUTM2A, SLITRK1, KCNF1, MUC5AC, RNF112, SPATA31E1, EMX2, KCNK9, TBC1D10C, PRM1, GNA15, FNDC8, NACA2, PCDHGB4, GOLGA6C, OR9Q1, SPINK9, KRT15, PLA2G4D, CTXN2,
LST1, FGF17, PGM5, LGALS12, FAM149A, TAS2R46, KCNA1, ASCL1, IRX1, ANKRD30A, LRRN4, PITX3, DSPP, OR52N4, HRG, ERAP2, MSMB, CYP4A22, ZPLD1, SLX1B, TGM3, AQP1, TF, ASAH2, IP6K3,
CD8A, PPY, CD80, CSF1R, ANKRD2, ST18, ABCD2, ACTA2, SLITRK5, CD19, FAM181B, C11orf24, TIMP3, DTL, KLRG2, ANO8, APOLD1, GRM2, TSPAN11, TBCD, ECSCR, FAM149B1, SMAD9, FAM86B2, AGO1,
HNF1B, ARHGAP15, GRHPR, EME1, DENND1B, TMEM255B, SHBG, FGF23, KLF4, MCUR1, TASOR, CISD3, POU2AF1, SDCCAG8, PUSL1, TVP23B, FN3K, PYCARD, NSRP1, MCRIP1, MYCBP2, DCUN1D1, TRIM69, CLASRP, XYLB,
CSTF3, TMEFF2, RADX, VASH1, ZNF24, REST, IPO7, CFAP210, UBE4B

Decreased expression (89):
KIAA2012, MAMDC4, PXDC1, PRRT4, TTLL10, TCEA3, AGA-DT, NPIPB9, PTX3, PTGES, IPCEF1, PSCA, LYST, HBA1, GPR22, RAPSN, ANXA1, CTDSP1, GCOM1, PPCDC, TMEM238L, DAPL1, FYB2, TP63, EFCAB9,
RNF207, YWHAQ, ACSL5, SPEF2, ASB5, PROC, PLN, MCM3, CCKBR, CATSPERE, LRRC39, LPAR6, MACROH2A1, ACTN1, STIP1, EPC2, SYNGR2, TESK1, DISP2, FKBP1A, TMEM126B, TSPO, TRPM6, BRD7, LRRC8B,
PRIMPOL, CIMAP3, MON1B, HMCES, ZBED11, CGRRF1, ZNF554, PAAF1, UBE2I, CYP3A5, SYVN1, NXNL2, ERVV-2, H2BC4, SLMAP, JPH3, ARAP1, TMEM183A, TIMP4, RASGRP3, ZNF547, IGFBP7, SLC30A8, PIGK, MFN1,
POP5, GNG5, PRR7, PNMA2, OTUD3, SLU7, AKR1E2, CKS2, PHF20, GLO1, C1QTNF4, TOMM70, ZNF845, ARHGEF25

Set: CLDN7
claudin 7. This gene encodes a member of the claudin family. Claudins are integral membrane proteins and components of tight junction strands. Tight junction strands serve as a physical barrier to prevent solutes and water from passing freely through the paracellular space between epithelial or endothelial cell sheets, and also play critical roles in maintaining cell polarity and signal transductions. Differential expression of this gene has been observed in different types of malignancies, including breast cancer, ovarian cancer, hepatocellular carcinomas, urinary tumors, prostate cancer, lung cancer, head and neck cancers, thyroid carcinomas, etc.. Alternatively spliced transcript variants encoding different isoforms have been found.[provided by RefSeq, May 2010] (NCBI Entrez Gene Database, 1366)
